# Vitamin K4_SW 1271

Organism: Homo sapiens
Source: Harmonizome dataset Tahoe Therapeutics Tahoe 100M Perturbation Atlas
Set type: drug perturbation
Association: gene-drug perturbation associations by differential expression of gene following drug perturbation
Measurement: gene expression by RNA-seq

Vitamin K4 perturbation in SW 1271 cell line (Tahoe Therapeutics)

Increased expression (100):
HSP90B1, RPL35A, EIF1, EIF2S2, VIM, CLASP2, DGKD, TMSB10, DSCAM, GIGYF2, LDHA, FTL, TPT1, AKAP12, DDX46, RPL37, EEF2, HSPA9, CANX, HNRNPH1, CAPRIN2, COG5, UBXN7, HNRNPC, S100A9,
NAMPT, GOLGA2, ANXA2, TAF1D, PRPF40A, RPL23, ZNF148, RPL28, G3BP2, YME1L1, EEF1G, BDP1, RPLP1, TMEM41B, ITGB1, LPP, PKM, HSPA5, SREK1, RPS3, KIAA1958, RPL4, FAF1, RORA, SYNCRIP,
RPS8, GPRC5A, PIK3CB, CEP295, ABL1, RPL32, TLK1, TRIO, CCDC47, RPS19, SNRNP200, CAMKMT, CALU, AKAP8L, PRKDC, IFITM3, BICD1, ITPRID2, ANKRD11, RACK1, ROCK1, FBL, ARHGEF12, INTS6, ARFGAP3,
RPS14, DERA, RFC3, APPBP2, RPS27A, RNF213, PARD3, PNN, CCNL1, RPL35, EXOC6, RPL26, RPS21, RPL17-C18orf32, MYL6, DHX15, REST, NPTN, RNF216, ZFR, PPP1R12A, PPFIBP1, SAFB2, HLTF, UBP1

Decreased expression (100):
GAPDH, CD44, CENPF, BIRC3, HSP90AA1, TPX2, ZC3HAV1, ERC2, ANKRD28, CHD1, AKAP13, CRIM1, UACA, NAV2, ATM, SMYD3, GBE1, PHLDB2, NUP58, ELL2, ABTB2, ASXL1, DTNA, TOP2A, ITCH,
UGCG, NAP1L1, N4BP2L2, YAP1, DST, FMNL2, SOD2, ANLN, SPTBN1, NCKAP1, DLGAP4, HELZ, NGLY1, RIGI, SNX14, RTN4, AP2B1, PDE4D, ANKRD12, MAP3K2, SCAF8, CSNK1A1, LMO7, TFRC, EPB41L2,
OSMR, POTEF, PPP6R3, DOCK4, CPNE1, NCEH1, MTHFD1L, HMMR, ATP2A2, MAP4K5, SMIM44, PANX1, DGKH, SLC38A2, AURKA, PTMA, ASXL2, HIVEP2, BUB1, AGAP1, OGA, FBXL7, MAP4K4, ZBTB1, BIRC6,
AHCTF1, CEP57, PAFAH1B1, ITGA2, ERRFI1, MARCHF4, ETS1, TM9SF2, CXCL8, CNKSR3, RICTOR, YBX3, CCDC50, EIF5B, EEF1A1, MBNL1, PRKCA, NUSAP1, TTC14, EML4, RCOR1, PTAR1, MYOF, CERT1, PHF20
